# CPC006 CL34 6H-BRD-K90735586-10.0

Organism: Homo sapiens
Source: Enrichr library LINCS L1000 Chem Pert
Set type: genes differentially expressed after treatment with a drug or compound
Resource: https://clue.io/

Up-regulated or higher (80):
- CARD8 (caspase recruitment domain family member 8)
- SLC25A13 (solute carrier family 25 member 13)
- CDKN2A (cyclin dependent kinase inhibitor 2A)
- ATP8B2 (ATPase phospholipid transporting 8B2)
- CASQ2 (calsequestrin 2)
- CNOT6 (CCR4-NOT transcription complex subunit 6)
- HTR3A (5-hydroxytryptamine receptor 3A)
- ADCK2 (aarF domain containing kinase 2)
- ACOT9 (acyl-CoA thioesterase 9)
- SIGLEC8 (sialic acid binding Ig like lectin 8)
- CUL9 (cullin 9)
- ADAP2 (ArfGAP with dual PH domains 2)
- AKR1A1 (aldo-keto reductase family 1 member A1)
- NCR3 (natural cytotoxicity triggering receptor 3)
- NOP14-AS1 (NOP14 antisense RNA 1)
- DPP3 (dipeptidyl peptidase 3)
- IGFBP2 (insulin like growth factor binding protein 2)
- PRY (PTPN13 like Y-linked)
- CDK1 (cyclin dependent kinase 1)
- NRG1 (neuregulin 1)
- ADAMTS8 (ADAM metallopeptidase with thrombospondin type 1 motif 8)
- AJAP1 (adherens junctions associated protein 1)
- ZFAND5 (zinc finger AN1-type containing 5)
- ARHGAP19 (Rho GTPase activating protein 19)
- KIFC3 (kinesin family member C3)
- RASGRP2 (RAS guanyl releasing protein 2)
- OTOF (otoferlin)
- MPP3 (MAGUK p55 scaffold protein 3)
- PPID (peptidylprolyl isomerase D)
- PEX5 (peroxisomal biogenesis factor 5)
- ADGRE5 (adhesion G protein-coupled receptor E5)
- IQCH (IQ motif containing H)
- EAF2 (ELL associated factor 2)
- APEH (acylaminoacyl-peptide hydrolase)
- SNTB2 (syntrophin beta 2)
- CPNE6 (copine 6)
- KNL1 (kinetochore scaffold 1)
- DR1 (down-regulator of transcription 1)
- ADARB1 (adenosine deaminase RNA specific B1)
- KAT7 (lysine acetyltransferase 7)
- CEP76 (centrosomal protein 76)
- ATP6V1D (ATPase H+ transporting V1 subunit D)
- ARHGEF10 (Rho guanine nucleotide exchange factor 10)
- PTMA (prothymosin alpha)
- COL10A1 (collagen type X alpha 1 chain)
- PGRMC1 (progesterone receptor membrane component 1)
- WASHC3 (WASH complex subunit 3)
- ZSCAN2 (zinc finger and SCAN domain containing 2)
- SYK (spleen associated tyrosine kinase)
- CDC42 (cell division cycle 42)
- MVB12B (multivesicular body subunit 12B)
- CDH17 (cadherin 17)
- AKIRIN2-AS1
- COX7B (cytochrome c oxidase subunit 7B)
- CALM1 (calmodulin 1)
- MYO1F (myosin IF)
- ULK2 (unc-51 like autophagy activating kinase 2)
- CRIPT (CXXC repeat containing interactor of PDZ3 domain)
- ACKR4 (atypical chemokine receptor 4)
- COPS3 (COP9 signalosome subunit 3)
- MEIS3P1 (Meis homeobox 3 pseudogene 1)
- IGF2R (insulin like growth factor 2 receptor)
- DPYSL4 (dihydropyrimidinase like 4)
- PTPN13 (protein tyrosine phosphatase non-receptor type 13)
- ZSCAN18 (zinc finger and SCAN domain containing 18)
- MAP2K2 (mitogen-activated protein kinase kinase 2)
- MMP1 (matrix metallopeptidase 1)
- PDIA6 (protein disulfide isomerase family A member 6)
- BPIFA1 (BPI fold containing family A member 1)
- FRMPD4 (FERM and PDZ domain containing 4)
- CD86 (CD86 molecule)
- CCNH (cyclin H)
- DTNB (dystrobrevin beta)
- ALDH6A1 (aldehyde dehydrogenase 6 family member A1)
- SPICE1 (spindle and centriole associated protein 1)
- NBR1 (NBR1 autophagy cargo receptor)
- EPB41L1 (erythrocyte membrane protein band 4.1 like 1)
- KHDRBS3 (KH RNA binding domain containing, signal transduction associated 3)
- CLEC10A (C-type lectin domain containing 10A)
- SEC61A2 (SEC61 translocon subunit alpha 2)

Down-regulated or lower (102):
- CPLANE1 (ciliogenesis and planar polarity effector complex subunit 1)
- FASTKD2 (FASTK mitochondrial RNA regulator 2)
- TPD52L2 (TPD52 like 2)
- PPFIBP2 (PPFIB scaffold protein 2)
- WASF3 (WASP family member 3)
- ZNHIT2 (zinc finger HIT-type containing 2)
- AKR1C1 (aldo-keto reductase family 1 member C1)
- DOCK6 (dedicator of cytokinesis 6)
- DNAH3 (dynein axonemal heavy chain 3)
- NFE2L2 (NFE2 like bZIP transcription factor 2)
- KBTBD2 (kelch repeat and BTB domain containing 2)
- SLC19A4P (solute carrier family 19 member 4, pseudogene)
- FEZ2 (fasciculation and elongation protein zeta 2)
- SOX11 (SRY-box transcription factor 11)
- WDR83OS (WD repeat domain 83 opposite strand)
- EZH1 (enhancer of zeste 1 polycomb repressive complex 2 subunit)
- ZNF586 (zinc finger protein 586)
- CAPZB (capping actin protein of muscle Z-line subunit beta)
- CYP2A6 (cytochrome P450 family 2 subfamily A member 6)
- FOS (Fos proto-oncogene, AP-1 transcription factor subunit)
- EFCAB11 (EF-hand calcium binding domain 11)
- BCLAF1 (BCL2 associated transcription factor 1)
- ZNF783 (zinc finger protein 783)
- H2BC8 (H2B clustered histone 8)
- HMGCR (3-hydroxy-3-methylglutaryl-CoA reductase)
- MAPKAPK5 (MAPK activated protein kinase 5)
- VAV3 (vav guanine nucleotide exchange factor 3)
- ADAMTS9 (ADAM metallopeptidase with thrombospondin type 1 motif 9)
- MRPS2 (mitochondrial ribosomal protein S2)
- CCHCR1 (coiled-coil alpha-helical rod protein 1)
- CERS4 (ceramide synthase 4)
- MIF (macrophage migration inhibitory factor)
- CASP10 (caspase 10)
- C3 (complement C3)
- DBR1 (debranching RNA lariats 1)
- PAK6 (p21 (RAC1) activated kinase 6)
- B4GALT7 (beta-1,4-galactosyltransferase 7)
- CACNB1 (calcium voltage-gated channel auxiliary subunit beta 1)
- SKP1 (S-phase kinase associated protein 1)
- GPLD1 (glycosylphosphatidylinositol specific phospholipase D1)
- PPP2R3C (protein phosphatase 2 regulatory subunit B''gamma)
- JADE2 (jade family PHD finger 2)
- ADRB2 (adrenoceptor beta 2)
- SGCB (sarcoglycan beta)
- PLK1 (polo like kinase 1)
- INPP1 (inositol polyphosphate-1-phosphatase)
- GZMA (granzyme A)
- CBX8 (chromobox 8)
- UFM1 (ubiquitin fold modifier 1)
- CASP5 (caspase 5)
- ATP5PO (ATP synthase peripheral stalk subunit OSCP)
- HIKESHI (heat shock protein nuclear import factor hikeshi)
- AKAP9 (A-kinase anchoring protein 9)
- KXD1 (KxDL motif containing 1)
- DUSP4 (dual specificity phosphatase 4)
- CLTC (clathrin heavy chain)
- BMP7 (bone morphogenetic protein 7)
- ASIC2 (acid sensing ion channel subunit 2)
- DGCR6L (DiGeorge syndrome critical region gene 6 like)
- CRISP1 (cysteine rich secretory protein 1)
- CYB561 (cytochrome b561)
- ELK1 (ETS transcription factor ELK1)
- ATP2B1 (ATPase plasma membrane Ca2+ transporting 1)
- AGTR2 (angiotensin II receptor type 2)
- CAMK2A (calcium/calmodulin dependent protein kinase II alpha)
- REX1BD (required for excision 1-B domain containing)
- PGRMC1 (progesterone receptor membrane component 1)
- FMO2 (flavin containing dimethylaniline monoxygenase 2)
- COPS8 (COP9 signalosome subunit 8)
- HLTF (helicase like transcription factor)
- ATP6V0E1 (ATPase H+ transporting V0 subunit e1)
- CALCRL (calcitonin receptor like receptor)
- KRT5 (keratin 5)
- LPGAT1 (lysophosphatidylglycerol acyltransferase 1)
- CTNNA1 (catenin alpha 1)
- FRZB (frizzled related protein)
- ARMH3 (armadillo like helical domain containing 3)
- DDX27 (DEAD-box helicase 27)
- OXA1L (OXA1L mitochondrial inner membrane insertase)
- ZNF329 (zinc finger protein 329)
- RFC2 (replication factor C subunit 2)
- KHDC4 (KH domain containing 4, pre-mRNA splicing factor)
- CLN5 (CLN5 lysosomal BMP synthase)
- FLT1 (fms related receptor tyrosine kinase 1)
- CEACAM1 (CEA cell adhesion molecule 1)
- HARS1 (histidyl-tRNA synthetase 1)
- PPIA (peptidylprolyl isomerase A)
- CCDC91 (coiled-coil domain containing 91)
- GYS1 (glycogen synthase 1)
- EPAS1 (endothelial PAS domain protein 1)
- LSR (lipolysis stimulated lipoprotein receptor)
- EPB41L3 (erythrocyte membrane protein band 4.1 like 3)
- RBM15B (RNA binding motif protein 15B)
- AK2 (adenylate kinase 2)
- CYP4B1 (cytochrome P450 family 4 subfamily B member 1)
- IER3IP1 (immediate early response 3 interacting protein 1)
- ADM (adrenomedullin)
- RAI14 (retinoic acid induced 14)
- COL4A6 (collagen type IV alpha 6 chain)
- DTX2 (deltex E3 ubiquitin ligase 2)
- GCLC (glutamate-cysteine ligase catalytic subunit)
- PIN1 (peptidylprolyl cis/trans isomerase, NIMA-interacting 1)
